Gene set: SMCX Embryonic cortex Knockout GSE61024
Species: Mus musculus
Database: Enrichr library RNA-Seq Disease Gene and Drug Signatures from GEO
Study: GSE61024
Set type: genes differentially expressed between conditions of a GEO RNA-seq study
Resource: http://www.ncbi.nlm.nih.gov/geo/

Up-regulated or higher (498):
Vxn, 5730409E04Rik, A2m, Minar2, Aacs, Abca1, Abr, Ace, Ache, Acsbg1, Acsl5, Acta1, Actb, Actg1, Adcy3, Adgrb2, Adgrg1, Adgrl2, Adgrl3, Adnp, Agrn, Ahnak2, Ak1, Akap12, Aldh1l1,
Aldh2, Aldoc, Ank2, Ank3, Ankrd17, Anxa6, Aox4, Apc2, Apoe, Arhgap21, Arhgap35, Arhgef17, Arhgef25, Arid1a, Arsa, Arsb, Asrgl1, Astn1, Atf5, Atic, Atp13a2, Atp1a2, Atp1a3, Atp2b2, Atp2b3,
Auts2, B3gat1, B3gnt9, BC029722, Bcan, Bscl2, C1qtnf4, Cacna1b, Camk1, Ca11, Cav2, Cbarp, Cc2d1a, Ccdc107, Ccn3, Ccnd2, Cd151, Cdh13, Cdh2, Cdh8, Cdkn1c, Celsr2, Cep170b, Cers4, Chadl,
Chd3, Chd4, Chrm1, Chrna4, Cic, Cilp2, Ckb, Cldn3, Clec16a, Clu, Col9a3, Cotl1, Cpne6, Cpt1a, Cpt1c, Cspg4, Ctnnd2, Ctsz, Cul7, Cybrd1, Dach2, Dalrd3, Dbi, Dchs1, Ddn,
Ddr1, Ddx3y, Dhcr24, Diras1, Disp2, Dmtn, Dnah1, Dnmt1, Doc2a, Dock9, Dpp6, Drp2, Dst, Dusp18, Dusp26, Dync1h1, Dynlt1b, Dzip1, E2f1, Ednrb, Eef1a1, Eef1a2, Efs, Ehbp1l1, Eif2s3y,
Eif3f, Emp2, Eno1b, Eno2, Entrep3, Ep400, Epb41l1, Ephb2, Ephx1, Fabp3, Fabp7, Fads1, Fads2, Faim2, Fam124a, Fam149a, Far2, Fasn, Fat1, Fat4, Fgfr1, Fgfr3, Flna, Foxp4, Fras1,
Fry, Fth1, Gaa, Gcn1, Gfap, Gipr, Gldc, Glul, Gm10052, Gm10073, Gm10240, Gm10709, GM10800, Uba52rt, Gm12715, Gm13370, Gm13456, Gm15459, Gm15725, Hectd4, Gm29216, Gm4202, GM43738, Gm45234, Gm6206,
Gm9726, Gna12, Gnai2, Gng3, Gng7, Gpr153, Gpr17, Gpr21, Gprc5b, Gramd1b, Grik5, Grin1, Grin2d, Gstm1, Gstp1, Gtf3c1, H2-K1, H2ac4, H2bc12, H2bc13, H2bc27, H2bc6, H2bc7, H2bc8, H3c1,
H3c2, H3c3, H3c4, H3f3a-ps2, H4c1, H4c14, H4c2, H4c4, Hadha, Hepacam, Hexim2, Hip1, Hipk2, H2ac23, H2bc22, H2bc24, H4c18, H3c13, H3c15, Hmgcll1, Hpcal4, Hsp90ab1, Hspa1a, Huwe1, Ifitm2,
Igfbp2, Igfbp4, Igfbp5, Igsf8, Inka2, Ints1, Iqsec1, Irak1, Islr2, Itgav, Itgb5, Itprid1, Jup, Kalrn, Kcnh3, Kcnj10, Kcnj16, Kcnt1, Kdm5d, Kif1a, Kif1c, Kif21b, Kit, Lars2, Lgi1,
Lratd1, Lrig1, Lrp1, Lrrc4b, Lrrc75b, Lrrc8a, Lrrn1, Ly6e, Macf1, Map1a, Map1s, Map7d1, Marveld1, Masp1, Mast1, Mast2, Matk, Mbp, Mdga1, Mdk, Med25, Mest, Metrn, Mfge8, Mical1,
Mical3, Mki67, Mlc1, Mmp14, Msn, Mt1, Mt3, Mtss2, Myh10, Myo10, Myo18a, Myo5b, Nacad, Nav2, Ncam1, Ncan, Nckap5, Ndn, Ndrg2, Ndufa11, Nenf, Nes, Nherf1, Nipal3, Nisch,
Nlgn3, Nnat, Nos1, Notch1, Notch2, Notch3, Npr2, Nr2f2, Nradd, Nsd1, Ntng2, Ntsr1, Nwd1, Nynrin, Obscn, Ogdh, Ogdhl, Olig1, Olig2, Oprl1, Orai3, Pacs2, Pagr1a, Pakap, Paqr7,
Paqr8, Pbxip1, Pcbp4, Pcdh10, Pcdh19, Pcdhb17, Pcdhga3, Pcdhgc3, Pcsk1n, Pde4dip, Pdgfra, Peg3, Phgdh, Phlda3, Phlpp1, Piezo1, Pla2g7, Plpp3, Plxna3, Plxnb1, Plxnb2, Plxnc1, Pnma3, Pnma8b, Pom121,
Ppfia4, Ppp1r10, Prdx6, Prkcd, Prr18, Prrc2a, Prrg3, Ptpn5, Ptprs, Ptprt, Ptprz1, Qki, Rapgef2, Rapgef6, Rasa3, Rasgrf1, Rasgrp2, Rasip1, Reln, Rgma, Rhbdl1, Rlbp1, Robo1, Rpl10a, Rpl18a,
Rpl37a, Rps10, Rps13, Rps2-ps10, Rps4l, Rps6kl1, Runx1t1, Rusc2, Ryr1, S100a10, S1pr1, S1pr5, Sall2, Sall3, Samd11, Scarf2, Scd1, Scd2, Selenom, Sema6a, Sema6d, Serpine2, Serpinh1, Setd5, Sez6,
Sfrp1, Sfxn5, Sh3bp4, Shc3, Shisa7, Sipa1l1, Slc16a2, Slc1a3, Slc27a1, Slc27a3, Slc29a1, Slc38a3, Slc41a1, Slc6a11, Slc6a7, Slit1, Slit3, Smarca2, Smarca4, Smarcd3, Smoc1, Smpdl3a, Snca, Snrnp200, Sox8,
Sox9, Sparcl1, Specc1, Speg, Spen, Spock2, Spon1, Sprn, Sptan1, Sptbn1, Sptbn2, Sqstm1, Srcap, Srebf1, Srgap2, Srrm2, Sstr4, Syce2, Syn3, Tagln3, Tcf20, Tcfl5, Tenm2, Tenm4, Tet3,
Thsd7a, Timp3, Tkt, Tle5, Tm7sf2, Tmem179, Tmem181b-ps, Tmem94, Tmsb10, Tns1, Tns3, Tnxb, Tppp, Tppp3, Traf3, Traf4, Tril, Trio, Trrap, Tsc22d3, Tsc22d4, Tshz2, Tspyl3, Ttyh1, Tuba1b,
Tubb2a, Tubb2b, Tubb3, Ubc, Ubqln2, Ubr4, Uckl1, Uty, Vim, Wdr1, Wdr6, Wnk2, Xylt1, Zbtb20, Zcchc24, Zeb1, Zfhx2, Zfp532, Zhx3, Zmiz2, Zmynd8, Zfp462, Zxda

Down-regulated or lower (495):
Zfta, 6820431F20Rik, A830018L16Rik, Abi2, Acsl3, Acsl4, Actr1a, Actr2, Adar, Adcy1, Agfg1, AI593442, Akap11, Akap5, Akr1a1, Akt3, Anapc5, Ap2m1, Aplp1, Appl1, Arf1, Arf3, Arf4, Arih1, Arl5a,
Arl6ip1, Arl8b, Arpc5, Arpp19, Asns, Atad1, Atcay, Atf4, Atp1b1, Atp2a2, Atp2b1, Atp5f1a, Atp5f1b, Atp5if1, Atp5pb, Atp6ap1, Atp6ap2, Atp6v0b, Atp6v0c, Atp6v1a, Atp6v1b2, Atp6v1h, Atp8a1, Atrx, Atxn7l3b,
Azin1, B4galt6, Basp1, BC005537, Bend6, Bhlhe22, Bmpr2, Bpnt2, Bsg, Bzw1, Cacna2d1, Cadm2, Cadm3, Calm1, Calm2, Calm3, Calr, Canx, Caprin1, Capza2, Casp3, Cbx3, Cbx5, Ccni, Cct2,
Cd200, Cd24a, Cd47, Cdc42, Cdc42se2, Cdc50a, Cdk5r1, Cdkl5, Cds2, Celf2, Cep170, Cfl1, Chl1, Chtop, Clasp2, Clcn3, Clcn4, Cltc, Cmpk1, Cnbp, Cnr1, Cox7c, Cplx2, Crmp1, Csde1,
Csnk1a1, Csnk2a1, Cspg5, Cxadr, Cyp51, Cyria, Nopchap1, Dcaf7, Dclk1, Dcx, Ddx17, Ddx3x, Ddx5, Ddx6, Dlg4, Dnajb6, Dnajc5, Dner, Dpysl2, Dpysl3, Dstn, Dynll2, Dzip3, Efnb3, Eid1,
Eif1ax, Eif2s3x, Eif3e, Eif4a1, Eif4a2, Eif4g2, Eif5, Eif5a, Elavl2, Elavl3, Enc1, Eno1, Epm2aip1, Eps15, Erbb4, Etnk1, Exoc5, Fam168b, Fam171b, Fam8a1, Fbxw7, Fem1b, Fez1, Fnbp1l, Fosl2,
Fscn1, Fut9, Fyttd1, G3bp2, Gabbr1, Gabra5, Gabrb3, Gabrg2, Gap43, Gapdh, Gars1, Gas7, Gdap1, Gdi1, Gdi2, Gls, Gm10076, Atp6-ps, Mtrnr2l7, Gm21092, Gm21596, Gm28437, Gm28661, Gm42927, Gm8797,
Gmfb, Gmps, Gnai1, Gnao1, Gnaq, Gnas, Gnb1, Gng2, Gng4, Gpd1l, Gpm6a, Gpm6b, Gria2, Grm5, Gsk3b, Gucy1a1, H2az1, H3f3a, H3f3b, Hdac9, Hdgfl3, Hmgb1, Hmgcr, Hmgcs1, Hnrnpa0,
Hnrnpa3, Hnrnpab, Hnrnpc, Hnrnpk, Hnrnpu, Homer1, Hsbp1, Hsd17b7, Hsp90aa1, Hsp90b1, Hspa5, Hspa8, Idh1, Idi1, Ids, Inpp5f, Insig1, Ipo7, Ireb2, Itfg1, Jph4, Kctd12, Kif3c, Kif5c, Kifap3,
Klc1, Klf6, Klhdc2, Klhl9, Kras, Lcorl, Ldha, Lin7c, Lmo4, Lrrc58, Lrrc8b, Lsamp, Map2, Map4, Map9, Mapk1, Mapk8, Mapre1, Mapt, Marcks, Marcksl1, Matr3, Mdh1, Mef2c, Met,
Mlf2, Mllt11, Mmd, Mmp24, Morf4l1, Morf4l2, Mpped1, Mrfap1, Msmo1, mt-Atp6, mt-Atp8, mt-Co1, mt-Co2, mt-Co3, mt-Cytb, mt-Nd1, mt-Nd2, mt-Nd3, mt-Nd4, mt-Nd5, Mtpn, Mturn, Ncald, Ncdn, Nckap1,
Ncs1, Ndfip1, Ndrg4, Necab1, Negr1, Neto2, Neurod6, Nfix, Nptn, Nr4a3, Nrep, Nsd2, Nsg1, Nsg2, Nucks1, Nudt3, Nudt4, Ociad1, Oga, Opcml, Oxct1, Pafah1b1, Pafah1b2, Pak3, Pank3,
Pcdh9, Pcmtd1, Pebp1, Pfn2, Pgam1, Pgk1, Pgm2l1, Picalm, Pik3r1, Pitpna, Pkia, Plekhb2, Plppr4, Ppia, Ppm1e, Ppp1cb, Ppp2ca, Ppp3ca, Ppp3cb, Ppp3r1, Prdx2, Prkacb, Prkar1a, Prkar1b, Prkar2a,
Prkar2b, Psap, Psd3, Ptbp2, Pten, Ptges3, Ptma, Ptn, Ptp4a1, Ptp4a2, Pum2, Purb, Rab10, Rab11a, Rab1a, Rab2a, Rab3c, Rab6a, Rab6b, Rab7, Rabgap1l, Rac1, Rad23b, Rap2a, Rbfox2,
Rbm3, Rc3h2, Reep5, Rfx3, Rgs2, Rnf11, Rnf14, Rnf187, Ro60, Robo2, Rtn1, Rtn3, Rtn4, Rufy3, Samd8, Satb2, Sbk1, Scamp5, Scg2, Scoc, Sec23a, Selenot, Selenow, Serbp1, Serinc1,
Set, Sf3b1, Sh3bgrl, Skp1, Slc16a7, Slc25a4, Slc35f1, Slc38a1, Slc6a1, Slc6a17, Slc7a5, Smim13, Sms, Snap25, Snap47, Snap91, Snrpn, Sod2, Sox11, Sox4, Spag9, Spast, Spin1, Sqle, Srp54b,
Srsf1, Srsf3, Ssb, Ssbp2, Ssr3, Sst, St13, Stmn1, Stmn2, Stmn3, Strbp, Stx12, Stx7, Stxbp1, Sub1, Sumo2, Syt1, Syt11, Syt4, Tafa2, Taok1, Tbc1d16, Tcea1, Tcf4, Tecr,
Tenm1, Tfrc, Thra, Timp2, Tm9sf3, Tmed10, Tmed2, Tmed7, Tmeff1, Tmem151b, Tmem170b, Tmod2, Tmsb4x, Tnks2, Tomm20, Tomm70a, Top2b, Tpm3, Tpt1, Tra2b, Trim35, Trp53inp2, Tsc22d1, Tspan13, Tspan5,
Tspyl1, Tspyl4, Ttc3, Tuba1a, Tubb5, Tulp4, Tusc3, Ubb, Ube2d3, Ube2h, Ube2j1, Ube2n, Ube2v2, Ube3a, Ubfd1, Uchl1, Ugcg, Uhmk1, Ulk2, Usp22, Usp9x, Vamp2, Vapa, Vdac1, Vdac3,
Vps35, Vsnl1, Xpo1, Xpr1, Yme1l1, Ywhab, Ywhae, Ywhag, Ywhah, Ywhaq, Ywhaz, Zbtb18, Zeb2, Zfand5, Zfp266, Zfp706, Zfr, Znrf1, Zwint, Zyg11b
